Organism: Homo sapiens
Source: Enrichr library RummaGEO DrugPerturbations 2025
Set type: genes differentially expressed after treatment with a drug or compound
Resource: https://rummageo.com/

Up-regulated or higher (1316):
CES1, TES, XKR5, ANGPTL4, CLEC1B, OSER1, CYB5D2, ACVR1B, PECAM1, BBS2, CAPN8, LYPLAL1, SLC66A3, STXBP3, SLC26A11, GPX4, MACIR, MBTD1, MAT2B, TP53INP1, VPS4B, SULT1A1, DSCAM, NMNAT2, TLR4,
CCNJL, DAPK1, CIRSR, CRBN, ADM, TRMT1L, CDKN1B, PRSS12, FTO, KRCC1, CALHM3, PXDN, MFSD1, MAP2K5, DPYD, ETFBKMT, DISP1, TXNRD1, KIF27, PDCD4, WNT5A, GLYAT, SOD2, RETREG2, PPM1N,
DGLUCY, ERCC5, RPS18, MMP2, CLDN4, ERICH5, CCNG2, CALCOCO1, H3C7, TMC6, TRIM2, ZNF32, PLD3, KIF13B, FBXL17, CHI3L1, PDGFD, SOS2, MAP9, ZNF219, WBP2, FRAT2, FUT3, LRP10, PLA2G6,
DTX4, ST8SIA6, CCDC28A, ATP6V0E1, PNPLA7, CTDSPL, CCDC33, NFKBIA, SUMF1, FBP1, SURF1, LHX4, SEC22B, IFT70A, ATP6V1C1, PAEP, BMP2, MCCC1, ACE, KMT2E, KIAA1671, PGPEP1, ARF5, EEF2, ZBED8,
AAMDC, ALDH3B1, WDSUB1, ILDR1, C3, CLMN, AGRN, PRKCSH, YPEL5, S100A13, RPLP0, IRS2, ATOH8, NPBWR1, EFNA1, YPEL1, CUL7, PAQR8, TCP11L2, MTUS1, MKRN2OS, ADPRHL1, FNBP1L, NWD1, PLEKHB1,
ANKH, TNFSF13, WASL, ALDH7A1, HEY1, APOBEC3C, TTC32, FCGBP, SLC12A6, LAMA4, OGDHL, SYT17, PDGFC, HSDL1, TBC1D15, TRAPPC9, GKN1, VPS28, RHPN1, C1orf115, DCP1B, HEXA, OBSL1, NR1D2, DOK4,
WDTC1, ITM2C, MGST3, TNFRSF11B, RASL11A, ASB8, PPL, ACAD10, ARID5B, B3GNT7, RPL10A, DHX32, KLHL12, CFAP36, MANSC1, GALC, SIRPB1, RPL29, FN3K, CCDC92, SPAG7, CPLX1, TBC1D8, PLCD1, MMD,
STING1, SP8, TJP3, POLR3GL, HS6ST1, FTL, UBE2B, BHLHE41, GOLPH3L, SNX8, PLSCR4, SCPEP1, GSTZ1, IL24, MAPK13, TMEM219, WIPF1, PDE8B, TMEM135, S100A6, PHF20L1, PERP, LMLN, PDE4A, SCNN1A,
RPL22, PRKAR2B, PCED1B, MUC6, FAM89B, GTF2I, MBNL2, SLC1A1, CTHRC1, AP1M2, EPAS1, ZFYVE1, IGBP1, TTLL1, PIK3IP1, TP53AIP1, GNE, IFT52, THRA, ID4, ARLN, BICC1, GABARAP, KIAA1217, SEZ6L2,
ARFGEF2, RRM2B, ZNF638, AOPEP, ARHGAP12, DCAF8, ABHD14B, NEDD4L, TRIQK, THSD4, VAV3, BAZ2B, AHNAK2, SOX9, CCPG1, CNNM3, RALGDS, FNIP1, RERG, ARB2A, IL18, UBE2D1, ARHGAP24, GNPDA1, TSC22D1,
SPOPL, KIZ, SLC39A11, CLDN1, ZER1, MED25, C2orf15, SLC35E2B, PCCA, PPP1R3B, BICDL2, PNRC1, IFT122, SLC67A1, MXD4, TMEM134, WDR86, BBS4, CNRIP1, PPOX, ARRB1, MEIS2, SOX4, AHCYL1, WDR45,
TMEM187, GRB7, HECA, ZBTB44, C2CD5, WASHC3, CIMAP1B, TBC1D9, DORIP1, EPHX2, NHLRC3, HADHB, CAMLG, ETHE1, HP1BP3, UBE2H, ERBB3, CILK1, AMIGO2, DNASE2, KANK2, BBS12, ACD, STARD13, DDR1,
KBTBD7, SBF2, KCNAB2, IL17RC, ARHGEF9, RBBP8NL, PAIP2B, GATA3, SLC38A1, RASA4, TPRG1L, AKR1C3, PDE4B, RPS11, PRRT1, MAP1LC3B, RAB30, SH3YL1, HGSNAT, PKIG, EPHX4, DMBT1, SPRED1, NOP53, MDFIC,
DLX2, HS1BP3, SRPK2, EIF4B, WASHC2C, HBP1, ELF3, TRAK1, LOC102724428, DCBLD1, ARHGAP4, ING4, KCTD18, KDM7A, OSBPL9, RNF44, ZYG11B, NHLRC1, BDH2, DPYSL2, TXNIP, SLC45A1, KLHL2, SWT1, ANKRD12,
NINJ1, ERMAP, ATOSA, TMOD2, ZBTB1, CEP44, CYP4F11, TNS2, ZBTB20, GRAMD4, LDB2, FRAT1, UROD, RB1CC1, VPS51, LXN, FZD7, VNN1, LTBP3, NR3C1, SYF2, RPL15, IGIP, LRRC28, GSN,
ACSS2, MPZL2, ARSD, ERC2, RNF170, CTSD, PTGES, TRAPPC6A, NAGPA, GALM, CLIP4, NIPSNAP1, B4GALNT3, GDNF, ACOT11, CXCR4, GAREM1, ETV1, APPL2, APOBR, CREG1, RHOT1, ANAPC16, NATD1, SLC24A1,
ANXA4, MAML2, ETNK2, PPP1R3E, SEL1L3, PHYKPL, DYNC2LI1, THNSL2, CNOT6L, N4BP2L1, GNAL, GAB2, LHPP, ELOVL4, HNMT, PRRX1, ZFP90, EPB41L1, VPS33A, LPIN1, GRAMD2A, MAN2B1, BCAR3, ST3GAL6, ATXN7L1,
PPCS, ZNF322, FMN1, LZTS3, YPEL3, HMGCL, TNRC6B, FOXL1, ERCC6, LRRC23, NDRG3, ABTB1, CMTM8, NUMA1, ALDH6A1, EGFR, ASS1, HSD17B11, PDK3, LTA4H, LNX1, APP, USP30, CD55, FBXL4,
FBXO9, CHRM3, ZNF490, OSBPL5, ETV6, ZNF358, REPS2, EEF1A2, ELMO3, KLHL5, VPS41, METTL27, ARHGEF25, PPP1R15A, MKRN1, CALD1, RHOQ, TMEM42, NR4A2, ZSCAN2, BNIP3L, SPMIP4, AK9, HSD17B4, ZNF608,
STOML3, CORO2A, NPC2, PREX1, TBCK, C4orf33, CITED2, NEO1, MADD, FKBP8, ST8SIA1, TOX2, MOSPD1, CCDC171, R3HDM2, KDM4C, CALHM2, TFDP2, GAA, DNAJC18, OAT, ZNF436, ETV4, PODXL, MANBA,
TMEM59, BLOC1S6, PINK1, VAMP3, GLRX, CDON, PIGU, TMEM25, PLCXD3, PTPRB, HIBCH, MOSPD3, SYCP2, SNX9, PCMTD2, AK3, SLC27A1, PEDS1, DTX3, ASAP3, RPS6KA2, CHMP5, IFI27L2, GULP1, MRPL13,
C11orf71, IVD, POLR2M, CYP27A1, COQ8A, ABCA3, SLC16A6, DNAJC22, TSPAN10, WIPI2, FOXO4, AMIGO1, DUSP19, FBXO21, RPL13A, RORB, FAM3C, ZKSCAN8, CFB, MSLN, TSPAN1, ERRFI1, TSPAN12, SLC24A3, ARMCX5-GPRASP2,
FXYD3, SNX1, DHX40, DENND6B, SLC25A6, RNF39, SLC22A15, NBR1, ORAI2, RNF103, COMMD9, PBX1, LYPD6B, TBL1X, LDAF1, BKGD, FAAH2, CRTC1, GLP1R, LARP6, VAMP8, ZNF84, SYT14, SPATA7, ZNF189,
BAG1, USP20, WNT11, ACOT8, GLCCI1, CDK7, FOXO1, SAT2, C1orf210, ITPR2, PDGFRL, OTULINL, BCLAF3, GNG11, GBP2, CCDC90B, C11orf52, H2BC21, MAP3K5, SLITRK6, CTSF, PDK2, KLC4, LZTFL1, RDH10,
PODNL1, PHF3, CBR4, RAB2A, TPRA1, NPDC1, MINDY1, SAV1, FAM227B, TIPARP, CACFD1, AIG1, UBC, CORO1B, CDA, SERGEF, CHRNB1, TIMP2, CXCL3, ABRAXAS1, MLPH, NAP1L1, DENND10, CSGALNACT1, TKFC,
SFTPA2, MYO1D, IFT70B, PRSS16, BCKDHB, MICU1, SIRT5, ATP2A3, BROX, STK16, NUDT14, PHLDB3, SLC2A11, PLD2, BET1, KLHDC1, FAM13B, ZKSCAN1, BCL6, SKAP2, RSPH3, PDK4, NTPCR, PEX39, ATP6AP2,
FOXP1, SATB1, YPEL2, PXYLP1, SLFN5, MEGF8, LMBRD1, PLXDC2, CTSO, ADSS1, PABIR3, NEK1, GCLC, STXBP1, PLLP, AP3S1, SDCBP, RNF141, ANXA9, SESTD1, IGFBP6, UBALD2, MARCHF2, ZNF396, PEX11A,
WDR5B, F8, CTNND1, ACVR1, TCF7L2, VAMP2, LLGL1, IFI27L1, GMPR2, MGAT4B, MTMR10, MYL5, ATP8A2, FAM8A1, POLI, TPST1, C1RL, BCKDHA, EIF4E3, WASHC2A, CTDSP1, MTURN, NUCB1, PHYH, RBL2,
PPM1H, ATP6V1A, H2AC6, MMAB, SNX30, RABAC1, MPPE1, SAMD12, DNAJB9, TFAP2C, EZH1, ANG, FAM168A, GGT5, KYNU, PXMP2, HTRA1, OSBPL1A, PI4K2A, MEGF6, TMEM170B, LYPD3, POU2F3, CCNY, JAK1,
GALNT18, TCEA2, TNFSF10, PANX2, SYNJ2, SSPN, TMEM86A, ARL8B, ZNF395, EFCAB7, HMOX1, MFGE8, FBXO3, FOXN3, ATG14, ATG13, ALKBH7, RSRP1, RORC, ABHD8, ABHD4, CADPS2, STX3, IMPA2, PPM1M,
NFIB, ARID4A, ADIRF, MMUT, LGALS8, RAB31, SFXN3, ABCG1, RARRES1, ST3GAL5, ZNF260, RACK1, AGO4, ZNF117, IFT80, EIF4EBP3, NFATC4, ATF6B, NT5C2, SLC7A11, STN1, OPRL1, LGALS12, CD9, ZNF268,
NCOA4, FMC1-LUC7L2, LYST, FBXW4, ZKSCAN2, KDM3A, NBEA, CTBS, ZNF33B, DAB2, FECH, BRD10, SEMA3C, FAM107B, CYBRD1, GKAP1, DDX17, PPFIBP2, LAMTOR3, DECR1, TPT1, PCMTD1, CYS1, SIRT1, DCAF11,
WFDC3, AKR1C1, CREBRF, AHRR, NECAB3, MIMS2, CLN3, LETMD1, ZC3H12C, PRKD2, RABGAP1L, FUCA1, RRAGC, GATAD1, IL20RA, GAMT, PNPLA2, RHOBTB2, TSHZ1, RPL3, DHRS12, RAB40B, NR1D1, ARL14, HIBADH,
SMIM19, CREBL2, NOX5, LY6E, MCTP1, ARHGDIB, RPS3, SMAD2, CDK14, EXT1, SMIM29, GABARAPL1, LPIN2, CPVL, SPSB3, TTC3, MDGA1, SYT12, CLIP2, ZNF133, ERV3-1, HDAC5, EIF3F, ATXN3, LEPROT,
PRXL2A, STAT2, RPS27, DNAJC4, ENPP5, RNF185, LAMP1, TEF, CYP4V2, CBY1, SAP30L, AUH, TMEM94, GSTK1, MGP, CXXC4, TNFRSF21, IRF5, DLX4, ULBP1, MAL2, ZNF76, IL7, EAPP, ZCCHC24,
MXI1, ALDH2, KLF9, SMOC1, FREM2, RGCC, NFE2L2, ACADSB, RHBDD2, SORBS2, MAP1LC3A, NRCAM, CES2, CBX7, CTNNBIP1, ZNF446, CAMK2N1, OPHN1, ATG2B, BBS1, PTPN6, STAU2, YIPF4, DCAF5, CYP1B1,
ITM2B, KBTBD3, SHISA4, PPARGC1A, ALDH3B2, HMGCLL1, LOX, ATG2A, COXFA4L2, MPST, SIAE, IDS, BSCL2, FAM114A1, RPS14, CREB3L4, WIPI1, NDRG1, NUDT3, WDR19, SLC38A2, BDH1, TBX3, NIPAL3, ZC3H6,
P4HTM, FBXO25, WNT6, PHGDH, GMCL1, BRIP1, EPB41L4A, TTC8, RHOBTB3, RICTOR, LONP1, TRPS1, CASD1, BBLN, PLA2G4A, SNAP23, ACADS, SNCAIP, DZANK1, RAB9A, SCG5, TNKS, SLC35D2, CHIC1, PCNX2,
TMEM150A, EYA1, GNG2, PLAAT3, NPEPL1, EXOC4, APOBEC3F, TRPA1, SMPDL3A, VWA7, NBDY, HRK, SYTL1, ATP9A, RPL37, CDK19, VAT1, TK2, GDE1, TESK2, GPRC5A, RSF1, SLC29A3, DCAF6, AKR1C2,
ABCA2, IMPACT, GNG4, HAGH, FAM117B, EEF1A1, FBXO8, IL33, NNMT, CD99L2, H6PD, NDRG4, METAP1D, FTH1, TANK, BTG1, RPL12, GSTT1, INSR, INSIG2, NEK9, ARHGEF28, ANK3, LTBP4, EEF1G,
ZNF362, GNPTG, GRAMD1C, TMT1A, MOCOS, PLAC8, CHMP1B, BBC3, INPP5K, SIAH1, GNB5, GABARAPL2, KIAA0319L, GPRC5C, COG6, ZNRF1, MEF2C, MOAP1, PGRMC2, HACE1, KDM5B, BORCS7, ZNF782, GHDC, ETFDH,
BTBD8, FZD1, COL17A1, KLHDC2, RPL27A, GARIN5A, ANKRD34B, PGLS, LAMTOR4, SERPINE2, ABCA4, SVIL, ZNF277, AMDHD2, IGF1R, GNG10, FBXL20, KLHL9, PLEKHA6, MIEN1, UBE2W, ANTXR1, AGR2, PHF21A, LGALS3,
PCSK1, HEXIM1, BICRAL, DUSP10, CHMP4C, ALPP, HEG1, CRTAC1, AHR, FAM171B, PROC, CPE, MORN4, BLOC1S1, BCL11B, ADD3, FYB1, KDSR, RBBP9, POLD4, BSDC1, NR1H3, UBXN6, STRA6, EGFL7,
SLU7, TBC1D17, NUPR1, TLR1, RPS25, NICN1, SBK1, TTC33, NFYB, PYROXD2, OPTN, PJA2, TNFSF12, BCAS3, EIF3L, IFT140, PIK3CA, ARPIN-AP3S2, HPS1, SLC2A10, TRPV2, HINT3, CD99, TP53INP2, AHCYL2,
CNOT8, NMRK1, ITGB5, CHORDC1, IFITM2, HHAT, PARVA, PRAF2, ZBED3, SLC25A23, CTSB, ARHGAP32, FAM167A, ECHDC1, CSTPP1, SARAF, PBXIP1, ARMC9, TBC1D5, ARL2BP, DAAM1, CTDSP2, TRAPPC6B, LRATD2, MSRB1,
HMG20B, MARCHF8, IRF2BP2, EFNB3, PCDH1, DNAH2, SLC38A7, RERE, FBXO33, DAZAP2, DNAL4, CST3, SPACA9, PNPLA8, WDR48, GTF2IRD2B, C1QTNF6, TMEM129, RGL2, UBN2, RPS28, LMNB2, ETAA1, TRIM4, DENND4C,
STAT5A, GPR137B, SERINC5, TMEM38A, SEPTIN6, CCN3, JMY, DNTTIP1, CFAP126, C1S, MPHOSPH8, IDH1, SPPL3, NQO1, PNKD, PTPRR, SAMTOR, ZNF580, PDE5A, TRIB1, OS9, TMC4, FGD4, PDE7B, ACSF2,
IL1R1, DISC1, GRAMD2B, ULK1, CHURC1, MTHFR, KCNK2, C16orf86, TDP2, WDR11, FAM149B1, ACVR2B, BMF, C5, PTGS2, ALDH5A1, CLSTN3, UBE4B, CMTM3, SWAP70, ATXN1, FBXL16, DHRS3, ITGA2, UBL3,
HPCAL1, SPATA20, CTSA, FAM234A, DPP7, CDC50B, PCGF5, RAB25, ARL6, ALDH3A2, H2AC25, RAB5B, CLDN10, GREM1, TMEM44, ARRDC2, TSTD1, PLEKHM3, ETFRF1, BEST1, GLUL, HOXA3, ACOXL, ZNF367, GRN,
SSBP3, ITGB8, SERF2, CCNDBP1, ICA1, KIAA1143, DDIT4, PTPRE, RXRB, TOB1, IFI16, DKK1, TMEM125, TSKU, FRS3, VPS11, GCC2, MMP11, MINDY2, VMA22, ORAI3, MICU3, CADPS, PEX11G, TRIM38,
PRR15, SPRED2, CASTOR2, RAB11FIP4, ACSS3, CCDC122, TM7SF2, SLC30A4, SIDT2, ERO1B, KLHL24, ZNF181, SH3BGRL, ARHGEF3, VPS13D, MARF1, ANKRA2, TNNT1, GOLGA7B, SNX33, NIPAL2, RPL37A, TOLLIP, RCBTB1, THBS3,
BCL7A, SQSTM1, RPS4X, PARP14, DENND2B, EIF4A2, MYCBP2, RNF130, MAP3K12, ANXA1, P2RX4, ID2, NDUFA5, S100P, DOK7, IFT43, PEX11B, MYO5C, STON1, MBTPS1, CHD6, TUBA1A, FLCN, WBP1, PLAT,
BFSP1, HEXD, VASN, ECH1, TMEM8B, ABCC3, GLMP, PABPC1, GSDME, BMERB1, VGLL4, AARD, SMIM14, TMEM106B, AGBL5, IRF6

Down-regulated or lower (1812):
CCDC9B, UGP2, IGSF23, CALM3, SLC12A4, BAZ1A, RBM19, B4GALT2, TNNC1, LDHA, IL4R, SF3B4, SPTBN1, G6PC3, SRP72, ATP13A1, C1GALT1, ACLY, PPP4R1, SRMS, CDV3, ENO1, GOT2, COL5A2, CDC7,
ATAD2, EPB41L4B, STIM1, PTPRF, KRT9, OSBPL6, SLC4A2, SRSF3, MTOR, GAPVD1, SETX, DCUN1D5, MLXIPL, PPM1F, TEAD4, MICB, SLC7A5, RPS6KB2, TUBA1B, TTLL12, JPH2, GNB4, CLIP1, NCLN, ROBO1,
GPAT3, SLC8A1, GPR3, CDCA3, FOSL1, KNL1, PEA15, COL3A1, AARS2, CCDC18, NUP85, RAD23B, CLSPN, ENAH, DUSP7, SCAF4, KCNIP3, PSME4, MTHFD1, METRNL, SUPT5H, SLC19A1, RAI1, PSAT1, SRRM1,
TEDC1, FIGNL1, GCN1, CS, CORO1A, CDK5RAP1, STEAP1, ZNF106, DPP9, KLF10, SLC9A1, EIF4H, KCNQ5, MCAM, MLEC, NOL11, RIPOR1, GFM1, DSE, PIGW, MAT2A, TNFRSF8, GASK1B, CLN6, ZDHHC5,
MALT1, LDLR, GNA11, NOL6, FZD8, KDELR2, PUF60, AP1B1, ZNF462, TRIM11, ARTN, ARPC5L, DHX15, PPAN-P2RY11, C6orf132, CHCHD3, USP7, UBE2N, CENPO, KIF23, EXO1, ARSJ, EDC4, MDC1, NUP107,
MRTO4, VANGL1, ETF1, CSTF2, TIPIN, FERMT1, HNRNPAB, DNA2, PSMC3, TPM4, TACC3, WBP11, KDM5C, OTUD4, MYO9B, SSRP1, EHD1, BCL7B, MYBBP1A, HNRNPH1, SMC1A, ABCC9, SGK1, EIF2B3, SEMA7A,
IFRD1, FLII, FAM120A, ZNF714, E2F1, KLHDC7B, MACROH2A1, SLC16A1, CAPN2, TNPO2, SLIT2, MARS2, KCTD12, PLAUR, NOLC1, UTP14A, VOPP1, EPHA2, DHX37, TCF7L1, RTEL1, AURKB, PNPT1, HRNR, POLR2A,
UTP20, ARHGAP11A, PHLDA2, COL6A1, SLC25A15, NME1, CCDC88A, PLCB3, DBN1, LPAR3, PHLPP2, DDX18, TOR3A, FIRRM, FRRS1, P3H4, HSPA14, LYAR, SEC61A1, OSBPL3, EIF2B5, ACIN1, GTPBP4, LARS2, GJD3,
FAT1, ANAPC7, NCAPD3, TTPAL, MEPCE, MRPL14, ATP6V0A2, TPI1, KARS1, POLA2, KRT16, FJX1, CCNK, KPNA2, NPC1, THRAP3, STEAP3, UFD1, STIP1, NOP58, BDNF, FASTKD4, CHSY1, SLC1A5, UNC13D,
AATF, ARL4C, MTG2, GDPD3, KCTD5, NUP153, RHOB, ZDHHC18, RRP12, ABCD1, TUBB6, ATXN7L3, NOCT, SEH1L, DNM2, MYO10, ICOSLG, TCP1, FAF1, APEH, SIGMAR1, TTL, BTN2A1, FANCI, TIMM44,
EIF5, PDLIM2, RCC1, SLC66A2, MAEA, TOPBP1, TIMELESS, WAPL, TAF2, FTSJ3, BCL2L12, XPOT, THAP7, TNFRSF9, NUP160, STIL, CDR2L, CELF1, EHBP1, RMDN3, RHPN2, MED22, TP53BP2, NOP9, WDR3,
MLLT11, PKP1, PSMD2, CCT6A, RRP36, WDR76, PSMB2, GADD45A, ESPL1, CDC25A, TUFT1, POLA1, ABCB6, SF3B3, SZRD1, HNRNPDL, RTN4RL1, CHUK, PAPSS2, BEND3, RAB7B, MTHFD2, PFAS, MALL, HAUS6,
MCFD2, C11orf24, TFRC, GLIS2, YME1L1, FARP2, SRP68, DSPP, FASTKD2, PTX3, KRT5, TEDC2, PDSS1, KIF22, PDLIM7, PTDSS1, DCBLD2, ADAM19, TSLIG3A, UQCC4, HCCS, TCHP, AMMECR1, DDX24, PRMT5,
CDH2, NAA10, IARS1, DNAJB1, PFDN2, RNF26, EIF4A1, EHD4, GBP1, INO80E, PWP2, HOMER1, NXN, HSPE1, FHDC1, KDM2A, GALNT3, GART, CENPL, CHKA, CHRNA5, UBAP2, SERPINB9, CLTC, LAD1,
SET, ANAPC1, FAM168B, BYSL, BCCIP, DHX9, EIF4E, TARS1, ACTN4, SLC25A25, CNN2, PLXNA2, MAP3K20, GPR161, SMIM12, GCNT1, TNFRSF10A, PAK1IP1, TRIP6, CCDC51, QSER1, PPP1R15B, HELLS, ESF1, FGFR1,
LRIG3, BOLA3, DDX19A, LARP4B, FTSJ1, HSPA4L, SRFBP1, NRARP, NAA15, UQCC3, TPM1, CSNK1A1, ISG20L2, SRSF9, UHRF1, CHTF18, PRPF8, TCOF1, SART3, RIC8A, MUL1, JPT1, NUP50, CCND1, GMPS,
FLAD1, SEC14L3, SAFB2, SRSF2, C12orf43, DRAP1, IL1A, NIPAL1, WDR1, PLIN4, TLN1, JUN, PUM3, EBNA1BP2, CBX1, ADPGK, NCOR2, KRT18, BAMBI, RABEPK, DDX39A, LUC7L2, SGTA, SLC25A22, BRD4,
HAS2, PITPNB, MICAL3, ANKRD52, BIRC6, GRWD1, LRP8, CASC3, GINS1, ENTPD3, GMNN, NOMO1, NCAPG, PUS7L, TRMU, HYOU1, TRIP13, IPO4, SON, ESCO2, NDUFA9, ATG9A, CAVIN1, AMMECR1L, APLN,
TASOR2, INTS13, LOC112694756, NIP7, P2RX5, MAP1B, RAB8A, TRIM16, YOD1, ETS1, CHD8, NOL7, PFN1, FABP4, COL1A1, CDK12, ARHGDIA, KNOP1, HSPA4, RAI14, POMGNT1, TENM2, CDC20, CDH11, CDCA5,
XXYLT1, LRR1, NAA40, GALNT2, TEX261, SLC3A2, RPS6KA4, ZWILCH, EEF1AKMT4, SLX4, NPNT, NUP43, DGKZ, TUFM, CLDN7, MAPK4, CLCN2, CPSF2, DOLPP1, URB1, PA2G4, STK24, PRR11, RCC2, PITPNM3,
PTPN1, POLR1A, IL11, CENPV, JOSD1, HJURP, HBEGF, EPB41L2, E2F4, PUS7, LETM1, TMEM39A, FZR1, ZBED4, TNFRSF10B, CCDC86, PSMC1, NAA50, AMOTL2, SLC10A3, LEMD2, PABPN1, MOXD1, ATP5MC1, DDX46,
ADISSP, CLPTM1L, ADD2, NFKB2, SERPINB4, SLC2A1, SGMS2, AARSD1, ANLN, NOC4L, MAP4K4, JMJD4, NLRP2, DIAPH3, POLR3H, CEP41, TGOLN2, PRRC2A, GPRIN1, UBQLN1, CDC42EP1, MAMLD1, COLGALT1, SLC41A1, RNASEH2A,
USB1, RPL7L1, CA9, RFLNB, RAP1GAP2, ELOA, VEGFA, NCEH1, TLCD1, TOX4, SLC25A21, SRSF10, CDC45, RBM12, ACP2, GINS2, KRT6B, CKAP2L, SERPINB3, MASTL, SEC23B, SLC16A2, SLC25A32, GTF3C1, MFN1,
BHLHE40, CNOT1, LMNB2, NUP88, CHD1, MAZ, LMNB1, TRA2A, TUBB3, DGKD, OGFOD1, PTPRA, GNL3, MTA2, POLR2C, RBM39, TBC1D2, E2F2, CLIC1, BIRC3, FUBP1, SRSF1, HNRNPA3, CNOT9, EMD,
RTL9, WWC1, LUZP1, SLC22A5, PXDN, UBE3C, RANBP2, RRP15, FANCA, DNAJC2, TIMM10, SLC35F6, FANCD2, CHPF, CEP128, TMEM209, ZNRD2, PLK2, PFKP, POMK, GTPBP1, DNAJB5, WDR4, CENPI, TTC4,
B3GALT6, ARMC6, POLD1, IER2, DOT1L, FABP5, DSEL, ITGA4, GPAT4, OLFML3, TCP11L1, TFDP1, PSMD11, BRD1, EMC6, MCM6, ADGRG6, ADAMTS15, TAC4, WWC2, NXF1, ACP7, BOP1, NCAPH2, CCBE1,
DDX3X, HAUS8, SCO1, KIF4A, HGS, RELL2, CD24, DDX39B, SOWAHC, ENG, TUBB, CYRIB, GPC1, MPHOSPH9, BCL9L, SPTAN1, HIP1, EIF4G1, XPO5, TLCD3A, NOTCH2, PRR5L, SOCS2, NOC3L, MCMBP,
FPGS, BRCA2, POLH, SLC27A4, FLNA, MARS1, ABCC1, DPH2, TRIP10, RSL1D1, CCT3, GPS1, TANGO6, SMG1, EDRF1, SNRPB, ST14, TTC13, FHL2, GPAA1, MTO1, MBD4, PHF19, FXR2, SERPINB2,
ROBO4, DHX33, RNF40, FMNL2, OXSR1, CD276, E2F7, SACK1D, TPD52L2, ZNF787, CCT5, DHX16, PLK4, SPOCD1, ESRP2, SPECC1L, PANX1, TRAF3, PPM1G, RIOK1, L1CAM, ABCF2, METTL16, RAD54B, PCNX3,
MTSS2, MGLL, KNSTRN, SLC25A39, PTHLH, FANCM, CNN3, CTU2, WDR12, SRSF4, GPATCH8, RNF121, NTMT1, DNAJB11, NSUN5, RABL6, EIF4G2, TRIM14, RRP9, POLDIP2, GLS2, SNRNP200, GGCX, AUP1, ELF4,
NEU3, MYDGF, SERPINB6, KRT80, POLR3G, DTL, MICOS10-NBL1, MTFP1, KIF1C, BUB1B, BUD23, RBM25, PGP, AURKA, SUSD4, NAV3, OAS3, SCG2, EIF5A2, PGAM5, CHD4, TANK, EARS2, MOGAT1, PSME2,
RBM10, TOP3A, RNF167, GDF6, WNT10B, CLCF1, SLC44A2, IER5, LHFPL2, MYO1B, POLR1G, NOP2, UBE2M, SCARB1, TMEM158, LARP1, ALYREF, RAD54L, ADAM15, HNRNPR, HDGF, LRIF1, PNN, FEN1, SAFB,
EMC1, ZNF724, MAST2, SUPT16H, EIF5AL1, LDLRAD3, ARHGEF10, SERPINA2, CENPX, CDCA7, SLC45A3, CDCA4, ARFRP1, RELT, LOC102724023, GFOD1, USP32, WDR77, UPF1, ST6GALNAC4, LAMB1, GDI1, MMS22L, CDH15, HASPIN,
B4GALNT1, PRPF3, NRG1, LMF2, ASPM, HNRNPH3, GEMIN4, SLC20A1, CCDC137, MICA, SH2D2A, TK1, ZNFX1, HEATR1, KRT81, HAUS7, SPHK1, U2AF2, EXOSC8, SURF6, SFMBT1, CDK5RAP2, GPR63, LAMA4, TANC1,
SFXN4, CSK, CDPF1, ACD, HSPA5, GUCY1A1, ACTC1, AMER1, PAQR4, UBE2G2, AP3D1, NOP16, PRC1, RRM2, PDXP, RIOX1, AEN, PYCR3, PVR, SLC39A10, PKM, COL5A1, FGFBP1, NMT1, GIPC1,
BCS1L, KRT17, TTC27, RRAD, CHEK1, H2AZ1, TJP1, NAT10, CKAP5, HAS3, PIGO, AZIN1, SACK1A, PPP2R2A, MYO1E, S100A9, FHOD1, RFLNA, PSMD14, KNTC1, TMEM63A, MAP7D3, CEP192, DENND4B, NOTCH3,
BIRC5, MTFR2, PRRC2C, DDAH1, TENT4A, SF3A3, POLE3, TOMM40, ELAC2, JAG1, TMTC1, TAF1A, PGAM4, BCAR1, PTPN11, CIAPIN1, USP48, RHOV, TRAPPC14, BDKRB1, WDR74, MED15, CACYBP, GLRX3, TMEM200B,
PTGES2, UTP11, RBM28, CDAN1, HSPH1, ADGRE2, TMEM79, DAZAP1, SYNCRIP, CREB3L1, DUS1L, EZR, ELAVL1, ZFP36L2, CRYBG1, KIF2C, CHST3, IPPK, SPINK6, MCM8, SMARCA4, SLC25A10, KIF1B, CAP1, WDR5,
PTCD3, CALR, GPC6, UTP15, LRIG1, HNRNPF, NOC2L, MPRIP, UBP1, MSN, NASP, KIF14, TFG, MBNL1, PTBP1, CANT1, HSP90AA1, ERCC2, MEST, TMEM201, NUP98, PHF5A, HGH1, EWSR1, ADGRE5,
DDN, CEP170B, UTP4, ERC1, TRAPPC4, RANBP1, SLC16A3, SART1, SELENOI, CCDC9, ZC3H18, CDCA8, IMP4, DPP3, CPA4, THOP1, SLC25A11, ANXA3, CENPB, PIEZO1, CC2D2A, KIF11, CORO1C, ATAD5, PARP1,
GLIPR1, SFPQ, RGMB, KLHL18, RUVBL1, NPRL3, CUTC, GINS4, SENP3, ABCE1, GNL2, SRRT, KMT5A, PPP3CA, NR4A1, IL1B, XPO1, SIPA1L2, AJUBA, GTF3C4, KRT14, SMTN, SF3B2, KREMEN2, SHCBP1,
TAF1B, PLOD3, TUBGCP3, RRS1, KIFC3, PRELID1, CIP2A, CSPG4, INSYN2B, ZNF142, REXO4, KCNG1, SEPTIN9, ZPR1, RRBP1, VARS1, TRPM2, SORBS3, ACOD1, SMARCD1, DCTPP1, PGK1, SUV39H1, BUD13, PDAP1,
CLPTM1, SFXN1, DNAJC11, PSMC5, PPP1R18, FASTKD1, EGR1, CD2BP2, PITRM1, MIURF, HES4, TMEM11, CHID1, ESYT1, IPO9, CKAP4, EIF2AK2, PROSER2, PKMYT1, PALLD, PSMB6, TRIP12, PRR14L, MAP3K21, DBF4,
USP14, TAGLN2, TRAP1, HDLBP, DCAF13, RPTOR, SNRPA, ILF2, PRLR, SH3GL1, ATP2A2, CDC25B, TRIM47, POGK, TUBA4A, PWP1, TPM3, SACK1H, RPF2, EXOSC4, POM121C, SLC35C1, NCAPG2, HSPD1, EIF3B,
ZNF207, C11orf98, CMSS1, PYDC1, USP37, NUDC, SMARCC1, COL15A1, NUCKS1, TICRR, YWHAG, SRCAP, YTHDF1, CSRP1, GTSE1, CLUH, PSMD1, S1PR3, INTS8, PIP5K1A, HS3ST3B1, MAP3K14, MB21D2, EXOSC2, CPAP,
METTL1, TIMM21, EPDR1, PPP6R3, SDC1, SFXN5, DDX60L, GTF3C2, IL27RA, MDN1, MRPS10, SUGP2, SH2D4A, EDN1, VIM, LRRC8B, ADAR, ARIH2, SLC5A6, BMP2K, AHSA1, HSPA8, POLDIP3, APEX2, CHERP,
IGFL2, PELP1, WDHD1, PLAU, AKAP8, IFFO2, DFFA, SAPCD2, IRS1, HSD17B10, SLC26A2, AREG, MYH15, TDG, UBE2S, TPCN2, NXT1, SLC17A9, HSP90AB1, CTPS1, METTL13, RNF4, BMP4, JPH1, DSG3,
SKA3, DNAJC5, POFUT1, TSR1, PDZD2, COA4, MLF2, ACER3, PRKDC, MARCOL, FBRSL1, TACC1, BAZ1B, KPNB1, UBQLN4, GNPNAT1, STOML2, RFWD3, UBTF, PPRC1, MCM3, FGF13, SRF, ACTN1, PSMC4,
HES7, ENC1, ARHGAP19, SLC6A9, TUBA1C, CHD7, SLC30A1, RCAN1, UBASH3B, LAMC1, GALNT10, BZW2, KPNA3, ALG3, PUSL1, BCLAF1, RRP7A, NUP155, STT3A, KRT6C, TIMM17A, B3GALNT2, GALP, NOP14, CXorf49B,
KITLG, OLR1, DICER1, RAB35, SNRPA1, TPBG, MICALL1, EFTUD2, PINX1, ANP32A, CEP55, NOTCH1, TMED9, PSMG3, DIO2, POLR2D, AXL, NUDCD1, POLGARF, TXNDC5, NEIL3, ARHGEF2, AK8, LRRN4, SSR3,
NECTIN3, CXCL6, CDH24, DUS3L, REXO2, ATXN2L, TXLNG, ATP2B4, ZFP91, TUBB2A, IL1RAP, AKIP1, RBM6, TBL2, ICMT, IDH3A, TRAM2, LAMB3, NPLOC4, SEMA3A, PCSK7, GEMIN5, SF3A1, PPP6R1, GJB3,
MARK2, RABGGTB, FAM216A, SLC6A8, RTN4, WT1, TOE1, LRRK1, BUB1, ATP1B3, TOR4A, TYRO3, IPO11, LOXL3, CEP85, NUP205, ADORA2B, SMPD4, DNMT1, EHBP1L1, ABCF1, HMGN2, COL4A1, KLC3, BLTP2,
CARD10, OSBP2, MYH9, CAMTA2, CCNI, PPP1R12A, VCAN, UTP6, VKORC1L1, SIX2, VPS37B, WDR46, LIF, DNAJC9, SPTBN2, CAPN15, MFN2, TNFRSF12A, HOOK2, AGO2, YRDC, GANAB, P2RY2, FRAS1, MYBL1,
PISD, SLC52A2, PLXNA1, TAF5, ABCC10, SLC37A4, VASP, RANGAP1, EXOSC9, TIMM50, KMT2B, FGFR4, GRPEL1, RCE1, SLC39A3, TSC22D2, SLC39A7, NCAPH, FERMT2, JPT2, MPP3, NUP93, RAB42, PSRC1, CCDC85C,
WDR43, DHCR7, HNRNPL, VTA1, EIF5B, HNRNPM, CCT2, DNAJA4, SERBP1, LRWD1, CHAF1A, BAK1, MKI67, U2SURP, EEF2KMT, TCF19, RUMY2, MMP15, RNASEH1, TWNK, SERPINE1, S100A8, SLC4A7, ADCY7, NFE2L1,
USP5, RBM15, TCERG1, QSOX1, DNAJA1, MICAL2, CENPN, DIAPH1, KPNA4, CYCS, ILF3, P4HA1, TUBG1, RUSC1, LTBR, RACGAP1, PUS1, STARD7, ATP2B1, DHX34, MAP2K3, VCP, ACTR2, TENT5B, PAPPA,
ITPK1, ZMPSTE24, BTG3, PRPF4, BICD2, INCENP, CDK6, ERCC6L, DYNLL2, BMS1, EFNB2, ATAD3B, DDX27, MFSD2A, SF1, PRMT1, LARS1, CCND3, PPARD, HNRNPA2B1, KIAA2013, KCTD9, GOSR2, MCL1, WRAP53,
SKIC2, ITGA5, WDR36, HSPA9, C8orf33, PPIF, RREB1, DHX30, PALM2AKAP2, FSCN1, ARHGAP35, SEC13, HYCC1, PPP2R1B, ZMYND19, EMG1, OGDH, ANKRD27, POLE, IMPDH1, FAM171A1, FOSL2, DARS2, STON2, LDHB,
XRCC2, ANKRD17, SMC6, FIGN, TMEM51, PDCD11, PTGFRN, C3orf52, POP7, LRFN4, CTSC, LTV1, PHRF1, PDCD1LG2, TROAP, COL4A2, ACTG1, POLK, SLC39A1, SEPTIN11, INTS7, FAM20B, TPX2, TET3, KLF16,
SLC6A11, TNPO3, SIM1, MCM7, DDX56, SCO2, ITGA6, KIFC1, MTREX, TJP2, UGGT1, FAM174C, FLNB, SRPK1, QSOX2, SLCO4A1, AMZ1, EXOSC10, RAVER1, NAA25, CNTNAP1, NSUN2, ATG101, MOGS, TMPO,
CCDC80, MAFB, ETS2, ERLN, COTL1, MBOAT7, NOP56, TCF7L2, CBL, FASN, BRI3BP, EPHB4, FARSA, VEGFC, NIN, ATP11A, POLD2, OASL, IL7R, TRA2B, FOXM1, PIMREG, CHST11, HSPB1, ANKLE2,
NECTIN1, POTEF, AUNIP, RRM1, SFSWAP, GMPPB, EXTL3, PHB1, PES1, P4HA2, GPATCH4, PLK1, TENM3, LRRC59, PNO1, STAT3, UCHL5, TOMM34, SMG7, DDX60, CLASP2, RAD18, SEC14L2, YDJC, KRT6A,
MYH10, TLNRD1, IFRD2, MAP2K1, H2AX, ADAMTS6, RBM14-RBM4, CDCP1, CSE1L, YKT6, NUAK2, PHLPP1, SPDL1, PSMD12, INAFM2, SELENOW, MELK, MGAT5, LOXL2, NFATC2IP, SERPINB7, PDIA4, SLTM, KIF18B, SMG5,
IGSF8, AIMP2, SLC26A9, NAV1, FKBP4, GSPT1, URB2, NEFL, VPS72, CAMK4, HARS1, MST1R, PROB1, POM121, CCT7, NETO2, DDIAS, R3HDM1, TMEM109, PPP5C, USP24, CCNA2, MTCL1, NID2, NACC1,
RFC3, MRPS34, SLC7A6, CLMP, SPRYD3, JMJD6, ADCY8, WDR75, DONSON, BRIX1, LRRFIP2, REXO1, HCFC1, ABCC4, DISP2, DHX36, SCGB3A2, ASAP1, TUBB4B, ZNF598, RAB5IF, SPAG1, KHSRP, ASCC2, CDK2,
AHCTF1, ZFP36L1, SACS, KIF20A, XPO4, TAGLN, NDC1, TNPO1, SMYD5, NUDT15, FUS, PRPS1L1, CAV1, PMEPA1, MAK16, ANAPC5, SUGT1, ERI1, BNC1, PPP1R8, DCLRE1B, PEG10, HNRNPU, CDCA2, UAP1,
MYO19, METTL3, HMOX2, TMEM138, CXCL1, KDM1A, CCNF, IRF3, SLC6A4, RNPS1, PPME1, SLC31A1, KRT8, SLC7A1, TRIM28, RRP1B, TAF5L, DUS2, ASCC3, PMM2, HYAL2, PSMD3, PAICS, FSTL3, NAP1L4,
TRMT6, CGAS, SRPRB, NCAPD2, TOMM70, MYBL2, RAD51, DROSHA, GATAD2A, SLC39A14, EIF2S1, MAP7D1, METTL2B, SHLD2, ING5, NEGR1, SNAPC2, APOL6, GTF2A2, LAMC2, TARDBP, HEATR3, EIF1AX, MSH6, DDX23,
CCT4, DPYSL3, DNAJA3, KRT4, NUP58, SLC29A1, NCBP1, ECT2, HS3ST3A1, MPDU1, SPAG5, WDR62, KIRREL1, HTATSF1, SRXN1, VCL, SRSF7, TGFBI, XRCC3, XRCC5, P3H1, ASXL1, DKC1, HNRNPD, TRMT61A,
FLNC, UBIAD1, ANPEP, COASY, HMGB3, DESI2, PKP4, CCNB1, B4GALT4, RARS1, SKA1, PITX1, EMP3, DBNL, LAS1L, SRRM2, ZMIZ2, NEMP1, VGF, OGG1, XPO6, PSME3, FBN2, DGKH, GRB2,
CRYBG2, SLC16A9, CDC42SE1, ALG8, SCRIB, SERPINH1, UPP1, CHORDC1, SNRNP70, SLC43A3, NUP188, IRAK1, HMBS, CNOT12, COL5A3, IPO5, ADRM1, POLR3D, MRPL12, AMOTL1, TELO2, CPSF7, CWF19L1, RPAP1, TMEM214,
TONSL, POLR3K, MRPL37, CEP43, ACTL6A, FARSB, TUBGCP4, NFE2L3, CA2, F3, CRABP2, MAP4, SAAL1, SAMD1, PLOD1, CENPA, ALDH1B1, FAF2, NSD2, CDC6, PQBP1, QTRT2, ITGA3, MCM10, ENTR1,
MCM3AP, CALM1, EFHD2, BAG2, ANP32E, HUWE1, TBC1D30, SLX9, NOMO2, SAE1, ATAD3A, NOMO3

Gene set: GSE205730,GSE205731 2 V 0 TAZEMETOSTAT HUMAN
Study: GSE205730, GSE205731
